Set: BRD-K53932786_2-Dichloromethyl-4-ethylsulfanyl-6-phenyl-[1,3,5]triazine MLS-0208612.0001_HT29_6.0_h_10.0_um
Species: Homo sapiens
Database: Harmonizome dataset LINCS L1000 CMAP Signatures of Differentially Expressed Genes for Small Molecules
Set type: small molecule perturbation
Association: gene-small molecule associations by differential expression of gene following small molecule perturbation
Measurement: gene expression by L1000 assay

Increased expression (146):
1060P11.3, ADM, ALDH1A3, ANKRD10, ANXA3, APOBEC3B, ARHGEF2, ASNS, ATF3, ATF4, BAG3, BCAS2, BRD2, BTG1, BTG3, CCNE2, CCNL1, CD24, CD36, CDKN1A, CDKN2AIP, CEBPA, CEBPG, CEP15, CHIC2,
CIRBP, CLU, COL14A1, CREM, CRISPLD2, CRY1, CTSL, CYP1A1, CYP1B1, DCLK1, DCN, DDIT3, DDIT4, DDX3Y, DKK1, DNAJB1, DNTTIP2, DSP, DUSP1, DUSP14, DUSP5, DUSP6, EGR3, EIF1, EIF5,
FAM13B, FAM53C, FHL2, FOS, FOSB, FOSL1, FOXO3, FST, FZD7, GADD45A, GADD45B, GLS, GSTM3, HBEGF, HMGCS1, HMOX1, HSPA6, ID2, IER2, IER5, IFRD1, INPP1, ISG20, ITGA6, JUN,
JUNB, JUND, KLF10, KLF2, KLF4, KLF6, KLHL21, KRT14, KRT15, KRT17, KRT7, LAMA3, LDLR, LPIN1, LTF, MAFB, MAFF, MAP1LC3B, MCL1, MIR22HG, MTHFD2, NET1, NEU1, NIBAN1, NR4A3,
NRCAM, NTRK2, NUP58, NXF1, OAT, ODC1, PCK2, PHLDA1, PHLDA2, PMAIP1, PNP, PPARD, PPP1R15A, PRNP, PTGER4, PTP4A1, RGS2, RHOB, RIOK3, RNMT, RPS4Y1, SCML1, SFN, SGK1, SLC3A2,
SLC7A11, SNAI2, SOX4, SOX9, SQSTM1, SRSF6, SRSF7, STK17A, TIPARP, TNFRSF12A, TOB1, TSC22D2, TSC22D3, TSPAN4, TUBB2A, TUFT1, UBE2A, UPP1, VIM, XBP1, ZFP36

Decreased expression (37):
ACTR2, ADAM10, AK4, ANP32A, AURKA, BMP4, CA12, CAMKK2, CCNA2, CLCA4, DLGAP5, EFHD1, EIF4B, ENPP2, FGFR3, FOLR1, HMGB3, KIF20A, LMNB1, MAGEA6, MAOA, MUC4, NDST1, PDE4A, RAD21,
RNF128, SCNN1A, SERPINA1, SLC39A8, TCL1A, TM9SF2, TNFSF10, TNS3, TSPAN12, UGT2B17, WNT5A, XIST
